Organism: Homo sapiens
Source: Harmonizome dataset CM4AI KOLF21J CRISPRi Gene Perturbation Atlas
Set type: gene perturbation
Association: gene-gene perturbation associations by differential expression of gene A following perturbation of gene B
Measurement: gene expression by RNA-seq

Increased expression (324):
SLC6A1, PCDHGB3, ZBTB42, PDZD7, AADACL3, KCNJ9, KCNJ1, ADAM33, HSD3B7, OLIG3, GDNF, NEU4, LBP, FAM86B2, SFXN3, PNMA5, SSTR1, MITF, PROKR1, CDH9, ZNF492, BNIPL, COLEC10, AP5S1, SCG2,
OR52A5, PTGES, CYP2E1, GLUD2, PON1, TNNI1, WNT3A, GPR21, TNIP3, SERF1B, IL2RB, CYP26A1, CORO6, GALR3, ATP1A4, HMX3, LDHC, SLC22A9, CFAP53, SPAG6, ZNF804A, SLC10A6, LHX6, EMCN, CRYGS,
CRYGN, CRYGB, BRINP2, SUSD2, SFTPB, GLRA3, KIAA2012, OXCT2, RLN1, PHYHIPL, MCOLN3, C16orf86, PKP1, FOXJ1, COL15A1, GNRHR, FGF8, CLEC12A, LOC124906892, VN1R1, TNNC1, DUSP8, DUSP9, FMO1, TMPRSS4,
TFF3, PROX2, THBS2, IMPG1, FAM228A, PRG3, NOXA1, VCX3B, CAPN3, BGN, OTOF, FAM240C, MAP3K4-AS1, DEFB109B, H2BK1, SHLD3, H4C14, MUCL3, ELOA2, SPACDR, CFAP100, CABCOCO1, PLAAT2, ODAD1, GOLGA6L7,
PGA3, SCART1, SASH3, OR1F1, PCDHB14, OASL, CAPN11, IZUMO4, EFHB, TAS2R30, TBX22, TBX20, USH1G, SLC22A16, P2RY2, WEE2, GJA5, PTPRC, IRF4, FAM178B, PGLYRP1, CDKN2A, ARMS2, MYOC, TBX3,
RUNX3, BBS12, PDE1B, REC114, GDF15, ADGRG1, NHLRC1, OR2A12, NPNT, INHBA, MAPK11, MDGA1, MFSD6L, ERMN, TEX12, GTF2A1L, DCAF12L1, ZNF441, G0S2, BMX, CDK20, ZNF843, SULT2B1, NR5A1, FERMT3,
KMO, SMIM17, SIRPD, SSUH2, PRSS54, KLK5, TCF21, ZMYND12, XK, FBXO32, TNR, RSPH10B, KLHL1, THTPA, AQP3, CXCR4, CAGE1, TNNI3K, CYSLTR1, RNFT1, CSRNP1, OSCAR, VWA7, RRH, EBF4,
IL17REL, KCNK7, CCL19, ARHGAP20, MUC16, TCEA3, ERICH6, SLC52A1, PRSS21, CNR2, FAM151A, ZNF648, C2CD2L, ANGPTL6, SPDYE2B, ABI3, PPP1R3D, SDSL, GALNT9, ASCL2, IRX3, GPR78, HIGD1B, ZNF488, FXYD2,
CD22, ITGAM, ACADL, MNX1, ART1, IL27, FRMPD1, DAPL1, FGF16, CARD6, CARNS1, PATE3, PPEF1, SLITRK6, DAND5, TLCD2, IP6K3, TRPM8, FZD1, CD80, REEP6, MEIS2, ERVV-2, PCDHAC1, TMPRSS13,
ZNF263, MBD6, ADAMTSL4, RAPGEF3, TSSK3, CAPN15, REL, DNPH1, PKM, DXO, TFR2, ARHGEF37, ISY1, ZMIZ2, NEMP2, SEPTIN6, ARFGEF1, IMMT, CYP2S1, KIAA1217, RNMT, HERC3, BRIP1, F10, WHRN,
RBM41, SALL3, PHLDA1, SNTG2, TMPRSS9, CISH, ZP3, PCDHGA1, SSC5D, BHMT, NUP42, P4HTM, TSR3, ADAMTS20, ETFB, ATE1, PRRG1, VPS11, ESYT1, ZNF25, ZNF641, NGLY1, SNIP1, ITGA9, AKNA,
NRARP, RIMS1, ZNF91, ATAD5, PPM1L, CLU, PPP1R37, AGRN, CIAO3, ARPC4, IGDCC4, AIRIM, GAA, PRR12, CDIP1, LOC122455342, SELENOW, GRPEL2, TMUB1, C17orf58, EIF3M, PRKCE, SLC35B2, KREMEN1, ABHD12,
PTPRM, TMPO, TRAPPC1, ADAM10, RANBP3, IFI27L1, FES, DAGLA, TBC1D10A, PSD, DYNLT2B, USP3, YWHAE, NSA2, SMPDL3B, NIBAN1, ERVK3-1, KATNB1, PMPCA, CCDC138, GGA1, NADSYN1, WDR73, CDC42

Decreased expression (165):
ZSWIM3, BTN2A2, GPN2, CGREF1, TRMO, ALDH5A1, BCDIN3D, TMEM114, GMPPB, TAP1, C1QTNF6, NAXD, RTN2, CYP4Z1, TMEM81, ANO3, UAP1L1, BATF2, SHROOM1, NUTM2G, NPIPB7, BEST2, IQUB, SHBG, CPTP,
CD101, C16orf54, THAP10, WDR81, LRRTM2, ADAMTS4, CACNA1I, RSPO2, WLS, ZNF182, BHLHE40, GLIS1, PRSS35, S1PR1, PTCHD4, IKZF1, CLCN1, EID3, MADCAM1, AKAP14, APOM, IGFBP5, SHANK1, NLRC4, AGA-DT,
TMT1B, KCNA3, SLC14A2, PLAC1, CLIC2, PACRG, CCDC158, MINAR2, FUT2, RASGRP3, GJC3, CPA2, P2RX5, MTHFR, NPAS1, CYP4V2, KRT7, MRPL45, ZNF580, UPF2, CGRRF1, MOK, H2AC20, ZNF723, PHEX,
ITGA4, GPD1L, ADAM15, IRAK2, LSMEM2, SLC25A39, MSH2, CHORDC1, ACSS3, CEP85, FABP7, HADHB, HARS2, LYSMD1, HEG1, CBX4, TRMT2A, TRIM62, SOD2, COL4A4, CKMT2, AP4E1, EPHA2, MYADM, CNIH3,
CDT1, RNF185, ATP5MC2, SKAP1, TMA7, NDOR1, CMTM4, GINM1, MVK, DHX32, DPH7, DEPDC1, GNA14, MMP17, DGKI, CCNL2, OTUD4, ZNF22, ATP6V0A1, RTN4, PAFAH1B3, CHPF2, CXCL3, ACOT9, GNB4,
KCTD7, RINT1, OFD1, NCBP3, LARP6, SMNDC1, EFCAB13, POLG2, WDFY3, TANGO6, NUP54, PLPPR3, ZNF620, GLIS3, TIGD1, MYCBPAP, N4BP2L1, LIX1L, COMMD3, AMZ2, BNIP1, RNF126, TPK1, WAC, CCDC61,
SH3RF3, RTCB, ZIC2, ZNF134, TRAPPC2L, RSL24D1, EXT2, DENND1C, SULT1A1, VCF2, TJP1, MRPS34, RNF149, OOEP, ARHGAP6

Gene set: RBMS2
RNA binding motif, single stranded interacting protein 2. The protein encoded by this gene is a member of a small family of proteins which bind single stranded DNA/RNA. These proteins are characterized by the presence of two sets of ribonucleoprotein consensus sequence (RNP-CS) that contain conserved motifs, RNP1 and RNP2, originally described in RNA binding proteins, and required for DNA binding. The RBMS proteins have been implicated in such diverse functions as DNA replication, gene transcription, cell cycle progression and apoptosis. This protein was isolated by phenotypic complementation of cdc2 and cdc13 mutants of yeast and is thought to suppress cdc2 and cdc13 mutants through the induction of translation of cdc2. [provided by RefSeq, Jul 2008] (NCBI Entrez Gene Database, 5939)
